COA1
Homo sapiens, CM4AI KOLF21J CRISPRi Gene Perturbation Atlas, Harmonizome

Up-regulated genes (259):
ACSBG2, ADPRH, AGBL4, AKR1B10, ALX1, AMBP, AMN, AMOTL1, ANKRD10, ANKRD33, ANKRD40CL, ANKRD63, ANO3, ANTXR1, ARCN1, ARHGAP15, ARHGEF37, ART1, ASB2, ASGR2, ATP10B, BBX, BDKRB1, BIN2, BNIPL,
C11orf16, C11orf91, C19orf38, C1orf162, C1orf232, C22orf42, C2CD4D, C9, CA7, CADM2, CAGE1, CALHM5, CATSPER3, CBLIF, CCDC9B, CD160, CD68, CDH10, CELA3B, CFAP100, CHRDL1, CIMAP1B, CIMAP2, CKM, CLEC12A,
CORIN, CPHXL2, CSAG3, CSNK2A2IP, CTBP2, CTCF, CUL7, CYBB, CYP3A43, CYSLTR1, DCLK3, DDX4, DNAJC22, DNASE1L2, DUSP7, EDAR, ELL, EMCN, ERMN, F13B, FBXO11, FGF23, FIMP1, FOXA2, FSCN2,
GBP2, GBP4, GBX1, GCKR, GCOM1, GLRB, GMPR2, GPD2, GPR158, GPR179, GRAP2, GRIN3B, GUCY2F, HLA-DQA2, HNF4A, HPX, HSD17B2, HTR6, HUS1B, IFI35, IL1B, IPPK, IRAG2, ITK, JAML,
KCNJ15, KCNK7, KCNRG, KCTD13, KLK14, LHX1, LONRF3, LOXL2, LPA, LRRC63, LRRIQ3, LTF, LY6L, MAGED4, MAGIX, MAMLD1, MAP3K21, MEI1, MEOX2, MINAR2, MLN, MPPED2, MSI2, MTTP, MUC5B,
MYOT, MYSM1, MZB1, NAP1L5, NCKAP1, NDST4, NFAM1, NFIX, NIPSNAP3B, NOXO1, NPIPB13, NPPA, OLIG3, OR13G1, OR14A2, OR2D2, OR2J3, OR56A5, OSGIN1, OTUD6B, OTX1, PAK1IP1, PAN3, PCDHA3, PCDHA7,
PCDHB12, PCDHGA12, PDYN, PECAM1, PF4V1, PFN4, PGLYRP1, PHOX2A, PITX3, PLCZ1, PLEKHA3, PLVAP, PMP2, PNLIPRP2, POLD4, POU3F2, PPM1L, PPP1R14C, PRR23A, PRRT1B, PSCA, PTBP2, PTK2, PTP4A1, PTPN2,
RAB34, RAP1GDS1, RD3, RGS4, RHNO1, RICTOR, RNF144B, RORA, RP1, RSAD2, RSPH4A, S100A1, SACK1A, SAMD7, SCGB3A1, SELP, SF3A2, SGPP2, SH3RF2, SIDT1, SIX1, SKOR1, SLC11A1, SLC26A3, SLC2A7,
SLC39A8, SLC44A4, SLC49A3, SLC6A12, SLC7A9, SLIT3, SLITRK6, SMIM22, SMPD1, SP140L, SPAM1, SPATA3, SPEF2, SPI1, SPMIP11, SPN, STK38L, STMND1, TACR2, TAFA1, TAL2, TBC1D2, TBC1D28, TBC1D3B, TBC1D8,
TESK1, THEMIS, TIMD4, TLR7, TM4SF1, TMEM129, TMEM132D, TMEM156, TMEM171, TMPRSS12, TNIP3, TREH, TRIM63, TRPM1, TSC22D1, TSPAN16, TSPAN18, TUBA4B, TUG1, TWIST1, UGT2A1, UPK3B, UPP2, VARS2, VWA5B2,
WAS, WFDC9, ZC2HC1A, ZC3H11D, ZDHHC11B, ZHX2, ZNF132, ZNF491, ZNF503
